Organism: Homo sapiens
Source: Harmonizome dataset CMAP Signatures of Differentially Expressed Genes for Small Molecules
Set type: small molecule perturbation
Association: gene-small molecule associations by differential expression of gene following small molecule perturbation
Measurement: gene expression by microarray

Increased expression (100):
- SSX3 (SSX family member 3)
- DELE1 (DAP3 binding cell death enhancer 1)
- APOBEC3C (apolipoprotein B mRNA editing enzyme catalytic subunit 3C)
- MRTFA (myocardin related transcription factor A)
- NFX1 (nuclear transcription factor, X-box binding 1)
- EGFR (epidermal growth factor receptor)
- CYLC1 (cylicin 1)
- ZBTB14 (zinc finger and BTB domain containing 14)
- MGAT3 (beta-1,4-mannosyl-glycoprotein 4-beta-N-acetylglucosaminyltransferase)
- SHANK1 (SH3 and multiple ankyrin repeat domains 1)
- PDE3B (phosphodiesterase 3B)
- MRPS12 (mitochondrial ribosomal protein S12)
- CBX8 (chromobox 8)
- RRBP1 (ribosome binding protein 1)
- IPO8 (importin 8)
- RUFY3 (RUN and FYVE domain containing 3)
- UNC119 (unc-119 lipid binding chaperone)
- ZNF839 (zinc finger protein 839)
- NF2 (NF2, moesin-ezrin-radixin like (MERLIN) tumor suppressor)
- PIGQ (phosphatidylinositol glycan anchor biosynthesis class Q)
- VEGFB (vascular endothelial growth factor B)
- TBCD (tubulin folding cofactor D)
- WIZ (WIZ zinc finger)
- PEX5 (peroxisomal biogenesis factor 5)
- HPS1 (HPS1 biogenesis of lysosomal organelles complex 3 subunit 1)
- MTERF4 (mitochondrial transcription termination factor 4)
- CSTF2T (cleavage stimulation factor subunit 2 tau variant)
- SIPA1L1 (signal induced proliferation associated 1 like 1)
- MED15 (mediator complex subunit 15)
- ZNF609 (zinc finger protein 609)
- PDLIM7 (PDZ and LIM domain 7)
- ADCK2 (aarF domain containing kinase 2)
- PRKAA1 (protein kinase AMP-activated catalytic subunit alpha 1)
- ELAVL3 (ELAV like RNA binding protein 3)
- UTRN (utrophin)
- VEGFA (vascular endothelial growth factor A)
- GFPT2 (glutamine--fructose-6-phosphate transaminase 2)
- CD74 (CD74 molecule)
- PAOX (polyamine oxidase)
- APOE (apolipoprotein E)
- RIPOR1 (RHO family interacting cell polarization regulator 1)
- VAC14 (VAC14 component of PIKFYVE complex)
- ADAM23 (ADAM metallopeptidase domain 23)
- ERN2 (endoplasmic reticulum to nucleus signaling 2)
- NDUFAF5 (NADH:ubiquinone oxidoreductase complex assembly factor 5)
- N4BP2L2 (NEDD4 binding protein 2 like 2)
- DESI2 (desumoylating isopeptidase 2)
- LRP5 (LDL receptor related protein 5)
- PLPPR2 (phospholipid phosphatase related 2)
- CDK5R2 (cyclin dependent kinase 5 regulatory subunit 2)
- TRAPPC14 (trafficking protein particle complex subunit 14)
- CSF2RB (colony stimulating factor 2 receptor subunit beta)
- KITLG (KIT ligand)
- BRD4 (bromodomain containing 4)
- CLASP2 (cytoplasmic linker associated protein 2)
- RGS12 (regulator of G protein signaling 12)
- CLCN4 (Cl-/H+ antiporter 4)
- TUBGCP5 (tubulin gamma complex component 5)
- LZTR1 (leucine zipper like post translational regulator 1)
- TH (tyrosine hydroxylase)
- SYNJ2 (synaptojanin 2)
- GPR45 (G protein-coupled receptor 45)
- PACS1 (phosphofurin acidic cluster sorting protein 1)
- IL1RN (interleukin 1 receptor antagonist)
- GAD1 (glutamate decarboxylase 1)
- KRT19P2 (keratin 19 pseudogene 2)
- PLCH1 (phospholipase C eta 1)
- NDST2 (N-deacetylase and N-sulfotransferase 2)
- SLIT2 (slit guidance ligand 2)
- CEP162 (centrosomal protein 162)
- SPATA1 (spermatogenesis associated 1)
- ZNF446 (zinc finger protein 446)
- GRIN1 (glutamate ionotropic receptor NMDA type subunit 1)
- PHF20L1 (PHD finger protein 20 like 1)
- A4GALT (alpha 1,4-galactosyltransferase (P1PK blood group))
- C10orf95 (chromosome 10 open reading frame 95)
- MMP15 (matrix metallopeptidase 15)
- SARS2 (seryl-tRNA synthetase 2, mitochondrial)
- PRDM2 (PR/SET domain 2)
- GMPR (guanosine monophosphate reductase)
- TFAP2B (transcription factor AP-2 beta)
- C1orf21 (chromosome 1 open reading frame 21)
- ZNF492 (zinc finger protein 492)
- TMEM94 (transmembrane protein 94)
- HOXC8 (homeobox C8)
- PPFIA3 (PPFI scaffold protein A3)
- SASH1 (SAM and SH3 domain containing 1)
- EGR1 (early growth response 1)
- UBE3A (ubiquitin protein ligase E3A)
- RALGPS2 (Ral GEF with PH domain and SH3 binding motif 2)
- LRP6 (LDL receptor related protein 6)
- FARP1 (FERM, ARH/RhoGEF and pleckstrin domain protein 1)
- SLC8B1 (solute carrier family 8 member B1)
- SLC24A3 (solute carrier family 24 member 3)
- ZNF74 (zinc finger protein 74)
- PIK3CD (phosphatidylinositol-4,5-bisphosphate 3-kinase catalytic subunit delta)
- VAMP2 (vesicle associated membrane protein 2)
- MYBPC3 (myosin binding protein C3)
- PASK (PAS domain containing serine/threonine kinase)
- GLS2 (glutaminase 2)

Decreased expression (98):
ALG12, GMPPA, RNF123, CEP85, ANKZF1, PTPN9, GAMT, UBQLN4, FURIN, PGP, SGTA, UBXN6, MMP9, SLC25A23, CUEDC1, METTL25B, AUP1, MAGEF1, CFD, MT1HL1, LRFN3, SH3GLB2, C1orf56, SPINK4, ADPRM,
UBE2D4, CIRSR, CEP97, ZNF668, H2AC8, SCAMP5, LRRC49, ATP13A2, CIDEC, CILK1, PRKX, BAK1, ZC3H3, NSD1, EXTL2, DUSP5, MTA2, IRF2BP1, C5, RAC3, UGGT2, PIGL, H2AC14, COCH, IQSEC2,
FKBP5, EFNA3, DSCAM, SKA1, MAP3K14, SIRT2, PCDHA6, SNAPC2, MACROH2A2, SLC25A40, ZNF586, ULBP2, TRPM4, THBS3, PPP4R3B, STXBP2, GDAP2, CALCOCO1, DENND4C, CASP3, RUFY2, AKIP1, NFKBIE, RGP1, RIBC2,
LINS1, PDLIM2, RASSF1, CLSPN, WBP2, RNF31, INTS14, GLCE, QTRT1, DGCR11, TEDC2, PGM1, SLC9A1, CAPG, TBC1D12, BCOR, SLC12A8, BCORL1, OR7E47P, TCTA, TRMT1L, KCTD20, MTCL1

Set: etamivan-7021
